Organism: Homo sapiens
Source: Enrichr library LINCS L1000 Chem Pert
Set type: genes differentially expressed after treatment with a drug or compound
Resource: https://clue.io/

Up-regulated or higher (44):
- PRCP (prolylcarboxypeptidase)
- AKAP13 (A-kinase anchoring protein 13)
- PEA15 (proliferation and apoptosis adaptor protein 15)
- ELOC (elongin C)
- HDC (histidine decarboxylase)
- DPY19L2P2 (DPY19L2 pseudogene 2)
- PSIP1 (PC4 and SRSF1 interacting protein 1)
- DENR (density regulated re-initiation and release factor)
- NPY (neuropeptide Y)
- GUCY1B1 (guanylate cyclase 1 soluble subunit beta 1)
- AMDHD2 (amidohydrolase domain containing 2)
- ELAVL4 (ELAV like RNA binding protein 4)
- C11orf71 (chromosome 11 open reading frame 71)
- CARMIL1 (capping protein regulator and myosin 1 linker 1)
- BNC2 (basonuclin zinc finger protein 2)
- CPS1-IT1 (CPS1 intronic transcript 1)
- IDH3A (isocitrate dehydrogenase (NAD(+)) 3 catalytic subunit alpha)
- RBCK1 (RANBP2-type and C3HC4-type zinc finger containing 1)
- CDH2 (cadherin 2)
- ARFIP2 (ARF interacting protein 2)
- NRTN (neurturin)
- ADH5 (alcohol dehydrogenase 5 (class III), chi polypeptide)
- P2RY2 (purinergic receptor P2Y2)
- CRISP1 (cysteine rich secretory protein 1)
- CASKIN2 (CASK interacting protein 2)
- CCDC59 (coiled-coil domain containing 59)
- DSC3 (desmocollin 3)
- PIGB (phosphatidylinositol glycan anchor biosynthesis class B)
- C5 (complement C5)
- ASMTL (acetylserotonin O-methyltransferase like)
- GORASP2 (golgi reassembly stacking protein 2)
- ARHGEF18 (Rho/Rac guanine nucleotide exchange factor 18)
- CCNF (cyclin F)
- NRSN2 (neurensin 2)
- CCL18 (C-C motif chemokine ligand 18)
- ADAM20 (ADAM metallopeptidase domain 20)
- P2RY14 (purinergic receptor P2Y14)
- ADAM17 (ADAM metallopeptidase domain 17)
- C14orf93 (chromosome 14 open reading frame 93)
- FNDC4 (fibronectin type III domain containing 4)
- GTSE1 (G2 and S-phase expressed 1)
- GUCY1B2 (guanylate cyclase 1 soluble subunit beta 2 (pseudogene))
- LOXL1 (lysyl oxidase like 1)
- SMAD3 (SMAD family member 3)

Down-regulated or lower (22):
ADCY2, ADSL, AK4, APOBEC3G, ARHGAP15, ARL6IP1, ATXN7L1, B4GALT4, BAZ2A, BCLAF1, CEP43, DUSP4, FAM234B, HLA-DMA, HMGCR, HTR2C, NPAS2, PCLAF, PGGT1B, TAF6, ZNF821, ZNF83

Set: CPC013 SKB 24H-BRD-K48950795-10.0
